POMGNT2
Homo sapiens, CM4AI KOLF21J CRISPRi Gene Perturbation Atlas, Harmonizome

Up-regulated genes (245):
ABCB6, ADGRF5, ADH6, AGTR1, AKR1C2, ALAS2, AP4M1, APELA, AQP4, ARHGAP40, ARHGEF12, ARL14EPL, ARL17A, ART1, AVP, BMP5, BNIPL, BSND, BTLA, BTN1A1, C13orf46, C1orf146, C1orf162, C22orf42, C6orf58,
CACNA2D4, CARD18, CATSPER3, CBLIF, CCDC27, CCDC9B, CCPG1, CD38, CD86, CD8B, CDKN2B, CES4A, CFAP99, CH25H, CHIT1, CHRD, CHRNG, CITED1, CKMT1A, CLCA2, CLCNKA, CLDN2, CLDN23, CNOT6, CNTF,
CNTN6, COL4A2, COL9A2, COMP, COX8C, CPLANE2, CRACD, CRYBB3, CSTL1, CTSF, CYP2A13, CYP2E1, CYP4A22, DDTL, DEFB131A, DLX4, DNAH8, DNAJC14, DUSP29, EGR2, EIF2S3B, EMCN, EPGN, EPO, ERVFRD-1,
FAM161B, FAM240C, FAM81B, FCGBP, FFAR4, FOXL1, GABRD, GALR3, GARIN1A, GDF9, GFI1B, GIMAP2, GJD2, GLRA3, GMFG, GNG13, GON4L, GPD1L, GRB10, GREM1, GTSF1, H2BC1, H2BW2, HAMP, HBG2,
HES2, HGD, HIF1AN, HLA-DMB, HNF4A, HUS1B, IBTK, ICAM2, IDUA, IGFBP4, IGSF10, INPP5D, INSYN1, ITGA11, KCNK4, KCNK9, KCNQ1, KCNQ5, KEL, KIF13A, KLF4, KLHL31, KLHL41, KRT15, LCAT,
LDHC, LDLRAD1, LGALS7B, LOC112694756, LOC122539214, LOC124909439, LRRC63, LRRD1, LY6S, MAB21L2, MAGEB17, MC5R, METTL23, MINAR2, MKRN3, MROH7, MRPL19, MUC22, MYEOV, MYL4, MYL7, MZB1, NDST2, NEFH, NIPA1,
NKPD1, NOTO, NPAP1, NR3C1, NR4A3, OCSTAMP, OR2B6, OR5P3, OR9H1, OTP, PARD3, PBLD, PC, PCDHAC2, PCDHB12, PCDHGA2, PCP4L1, PDE7A, PDIA5, PEX5L, PGBD1, PHGR1, PLA2G4C, PLB1, PRB1,
PROB1, PRR14, PTH1R, PUM3, RAB43, RANBP3L, RASAL2, RO60, RPH3A, RPL39, RTP4, S100A14, SBSN, SCARA5, SCIN, SERTM2, SFTPD, SH2D1B, SH2D7, SH3TC1, SHTN1, SLC13A1, SLC22A9, SLC45A2, SLC5A8,
SLFN12L, SLITRK6, SLX1B, SMCO1, SMIM35, SNX2, SP6, SPDYE4, SPI1, SPIN3, SPINK14, SPMIP9, SPX, SUN3, SYNGR4, SYT15B, TBPL2, TCF23, TDRD6, TEX101, THTPA, TMEM132E, TMEM171, TMEM82, TMT1B,
TNFRSF6B, TNFSF13, TNFSF4, TNMD, TOMT, TREM2, TRIM29, TRIM50, TRIM55, TRPM8, TRPV5, TTC36, UGT3A2, USP42, VAX2, XK, ZCCHC7, ZNF626, ZNF692, ZNF835
